Organism: Homo sapiens
Source: Harmonizome dataset Tahoe Therapeutics Tahoe 100M Perturbation Atlas
Set type: drug perturbation
Association: gene-drug perturbation associations by differential expression of gene following drug perturbation
Measurement: gene expression by RNA-seq

Increased expression (100):
PLIN2, PCBP2, AKAP12, MAP4K4, FN1, ABCA1, FAM13A, UBR5, SERPINE1, AHNAK, HIPK2, ITGA2, ENO1, APLP2, ASPH, LDHA, POTEF, MYH9, MCL1, FLNB, BNIP3, TANC2, NAV2, MACF1, MAP1B,
ANXA1, LOX, CD44, FTH1, ITGAV, DST, EDIL3, SERPINE2, RAD51B, HSP90AB1, DYNC1H1, HNRNPA1, EIF4G2, PTPN12, ITPR1, P4HB, TMTC1, ERRFI1, PPFIBP1, PPP1R15A, MEF2A, ITGB1, PHLDA1, GALNT1, RPL3,
UBA6, SDK1, PLOD2, CA12, ADD3, GPC6, PDE4D, OS9, PDIA6, ANGPTL4, NPM1, YWHAZ, EEF2, CAMK1D, ATP13A3, DIP2C, PIAS2, PABPC1, UBR4, PTPN14, HELZ, HSP90B1, VMP1, HECTD1, RERE,
TGM2, CUL4B, NFE2L1, OPTN, MYOF, FNDC3B, ZFP36L1, SIK3, UCHL1, ADAM17, ZEB2, RUNX2, MAML2, ANKRD28, LHFPL2, SOD2, LRRFIP1, CCNL1, ANXA2, NAV1, SETD5, PARP8, USP34, APP, CD109

Decreased expression (100):
- TMSB10 (thymosin beta 10)
- CD55 (CD55 molecule (Cromer blood group))
- GAPDH (glyceraldehyde-3-phosphate dehydrogenase)
- PTGS2 (prostaglandin-endoperoxide synthase 2)
- CXCL8 (C-X-C motif chemokine ligand 8)
- RBMS3 (RNA binding motif single stranded interacting protein 3)
- IER3 (immediate early response 3)
- HSPA5 (heat shock protein family A (Hsp70) member 5)
- RPLP1 (ribosomal protein lateral stalk subunit P1)
- NCOA7 (nuclear receptor coactivator 7)
- CSGALNACT1 (chondroitin sulfate N-acetylgalactosaminyltransferase 1)
- TAS2R14 (taste 2 receptor member 14)
- OSMR (oncostatin M receptor)
- RPL35A (ribosomal protein L35a)
- GLCCI1 (glucocorticoid induced 1)
- GPRC5A (G protein-coupled receptor class C group 5 member A)
- RPL34 (ribosomal protein L34)
- SMAD3 (SMAD family member 3)
- COXFA4L3 (cytochrome c oxidase associated subunit FA4L3)
- HIF1A (hypoxia inducible factor 1 subunit alpha)
- RPS24 (ribosomal protein S24)
- RPS6 (ribosomal protein S6)
- TFPI2 (tissue factor pathway inhibitor 2)
- RAP1B (RAP1B, member of RAS oncogene family)
- RPS19 (ribosomal protein S19)
- FNBP1 (formin binding protein 1)
- NAMPT (nicotinamide phosphoribosyltransferase)
- TM4SF1 (transmembrane 4 L six family member 1)
- TPT1 (tumor protein, translationally-controlled 1)
- IGFBP3 (insulin like growth factor binding protein 3)
- SLC38A1 (solute carrier family 38 member 1)
- RPS21 (ribosomal protein S21)
- HERC4 (HECT and RLD domain containing E3 ubiquitin protein ligase 4)
- PAPPA (pappalysin 1)
- ANTXR2 (ANTXR cell adhesion molecule 2)
- CDCP1 (CUB domain containing protein 1)
- KYNU (kynureninase)
- DENND4A (DENN domain containing 4A)
- RPL32 (ribosomal protein L32)
- RPL36 (ribosomal protein L36)
- GOLGA4 (golgin A4)
- RPS8 (ribosomal protein S8)
- FRMD5 (FERM domain containing 5)
- MRPS6 (mitochondrial ribosomal protein S6)
- DLG1 (discs large MAGUK scaffold protein 1)
- CTNND1 (catenin delta 1)
- SLC5A3 (solute carrier family 5 member 3)
- RPS29 (ribosomal protein S29)
- MBD5 (methyl-CpG binding domain protein 5)
- ARID4B (AT-rich interaction domain 4B)
- RPLP2 (ribosomal protein lateral stalk subunit P2)
- ZNF804A (zinc finger protein 804A)
- TAF1D (TATA-box binding protein associated factor, RNA polymerase I subunit D)
- RPL37A (ribosomal protein L37a)
- ZCCHC7 (zinc finger CCHC-type containing 7)
- RPL38 (ribosomal protein L38)
- AP3B1 (adaptor related protein complex 3 subunit beta 1)
- GNAS (GNAS complex locus)
- EIF1 (eukaryotic translation initiation factor 1)
- RPL37 (ribosomal protein L37)
- GCC2 (GRIP and coiled-coil domain containing 2)
- VIM (vimentin)
- ADAMTS16 (ADAM metallopeptidase with thrombospondin type 1 motif 16)
- RPL11 (ribosomal protein L11)
- PITPNC1 (phosphatidylinositol transfer protein cytoplasmic 1)
- ZBTB20 (zinc finger and BTB domain containing 20)
- RPS12 (ribosomal protein S12)
- TXNRD1 (thioredoxin reductase 1)
- RPS16 (ribosomal protein S16)
- BTG1 (BTG anti-proliferation factor 1)
- DPYD (dihydropyrimidine dehydrogenase)
- AKAP9 (A-kinase anchoring protein 9)
- ZC3H12C (zinc finger CCCH-type containing 12C)
- ANAPC5 (anaphase promoting complex subunit 5)
- RPL17-C18orf32 (RPL17-C18orf32 readthrough)
- TRPC4AP (transient receptor potential cation channel subfamily C member 4 associated protein)
- RABGEF1 (RAB guanine nucleotide exchange factor 1)
- SIPA1L1 (signal induced proliferation associated 1 like 1)
- RPL31 (ribosomal protein L31)
- EXT1 (exostosin glycosyltransferase 1)
- STC1 (stanniocalcin 1)
- FUT8 (fucosyltransferase 8)
- WSB1 (WD repeat and SOCS box containing 1)
- FTL (ferritin light chain)
- RPL9 (ribosomal protein L9)
- VRK2 (VRK serine/threonine kinase 2)
- VDAC1 (voltage dependent anion channel 1)
- ZFAND3 (zinc finger AN1-type containing 3)
- CCNI (cyclin I)
- BPTF (bromodomain PHD finger transcription factor)
- GNGT1 (G protein subunit gamma transducin 1)
- RPL19 (ribosomal protein L19)
- DAAM1 (dishevelled associated activator of morphogenesis 1)
- PHF20 (PHD finger protein 20)
- FAM20C (FAM20C golgi associated secretory pathway kinase)
- LRRC49 (leucine rich repeat containing 49)
- NEDD4L (NEDD4 like E3 ubiquitin protein ligase)
- PARD3 (par-3 family cell polarity regulator)
- DYM (dymeclin)
- BMAL2 (basic helix-loop-helix ARNT like 2)

Gene set: Mifepristone_NCI-H1792
Mifepristone perturbation in NCI-H1792 cell line (Tahoe Therapeutics)
